CRCGN016_MCF10A.TP53.M_24H:G06
Homo sapiens, Harmonizome dataset Carcinogenome Chemical Perturbation Carcinogenicity Signatures

alpha-methyldopa sesquihydrate 11.22 um perturbation at 24 h in MCF10A.TP53.M (Carcinogenome)

Set type: small molecule perturbation
Association: gene-small molecule perturbation associations by differential expression of gene following small molecule perturbation
Measurement: gene expression by L1000 assay

Increased expression (24):
SNAP25, GPER1, PIK3C2B, NEFM, ACAA1, SYT1, STMN2, NEFL, CADPS2, LGI1, SCG3, SYN1, SNAP91, ATP1A3, VSNL1, CCL1, GABRA1, TPH1, CLEC1A, SLC17A6, SULT4A1, GNG3, NABP2, FBXO5

Decreased expression (11):
TEX10, ITFG1, PCNA, PARP2, SNRPB2, THAP11, GRN, MSN, BRD7, EXT2, MB
